Organism: Homo sapiens
Source: Harmonizome dataset LINCS L1000 CMAP CRISPR Knockout Consensus Signatures
Set type: gene perturbation
Association: gene-gene associations by differential expression of gene A following perturbation of gene B
Measurement: gene expression by L1000 assay

Increased expression (250):
ACAT2, CCND1, NELL2, TFDP1, FGFR3, HERPUD1, SCD, LTBP1, CDH1, XPO7, DHFR, OLFM1, GNAS, RAB25, NTS, HAL, LTA4H, LMNB1, PSAT1, SORL1, DDR2, SFTPA2, DIRAS3, LIG1, CHAC1,
MYH10, HADHA, CXADR, RPS4Y1, ENO2, EIF1AY, TREM1, ACP3, KDM5D, SMARCA1, SORD, MAL, ANKS1B, FASN, NCAPD3, SV2A, MAP2K6, NUDT9, BPHL, NUDT21, SPARC, PRKCA, SELENBP1, B3GNT1, KIFC1,
FOXM1, PRDX2, NRN1, CCNF, SFTPC, FBP1, PTCH1, SCGB1A1, PLK1, MTARC1, PDIA3, GPA33, CD99, GLO1, LEFTY1, NUDT11, BCLAF1, FBXO11, ICMT, SLC4A4, GRAMD1C, AKAP7, DNTT, LRIG1, PCYOX1L,
SCD5, SLC35E2B, GPM6A, NETO2, ANXA6, HNRNPA3, RRAGA, HOXB6, PRMT2, LRP4, TUBB2A, THYN1, GET1, SRSF7, RFNG, SUCLG2, HOXB5, NUCKS1, DCXR, ADD3, SCNN1A, ATP1A1, ALDOC, HMGB1, GALNT12,
HPF1, NEIL3, ADCY1, MTARC2, SLC2A4RG, SLC37A4, MYBL1, KIF15, MKI67, C7, OIP5, TOP2A, DHCR24, SLC4A1, SPC25, NRGN, MUC4, LMO3, KCNN2, RAD23B, DPYSL3, UNC13B, CDCA3, ALDH5A1, RCN2,
XRCC5, TPX2, SET, KIF20A, LBR, MFHAS1, NKX3-1, TADA2A, FOXF1, DEPDC1, HELLS, ASF1B, SEPHS1, NCAPG2, CDK2, NEK2, GANAB, SH3GL3, ZFP36L2, CYP26A1, TTC3, TMSB15A, CCP110, RLN1, LIN28A,
SCAMP1, HNRNPH3, PCCA, KRT1, ERAP2, DDHD2, SRSF1, IMPDH2, DDX3Y, ECI2, RRM1, CBR3, TMEFF1, CENPE, PPP3CA, FKBP5, SDC1, ZW10, PGM1, TKTL1, SLC6A8, CNOT8, CALCA, ZBTB18, MPO,
IMPA2, TAF15, AK5, SLC3A1, ZNF204P, MMP12, RAD51AP1, CCNG1, HDAC6, FLOT2, MME, MTHFD1, ESD, TWSG1, SHCBP1, TMEM158, OLFM4, CCDC47, PRKD3, MDFIC, EIF2AK2, GGH, RARRES1, KIF11, TIMELESS,
DLGAP5, SYNE2, ALDH6A1, EXO1, CRLF1, ARL6IP1, ZMYM3, CCKBR, FBXO5, MYBL2, ZC3H13, LEF1, FABP1, SLC38A2, FAM120A, CBS, CARMIL1, FECH, PPP2R1B, HOXB7, TYRP1, PGAP2, BORA, KCTD20, TDP2,
BCL11B, CIT, RHOT1, NLGN4X, AOC1, RAC1, GTF2I, EPHX2, SREBF1, ITM2C, SMC2, PRKDC, SALL2, NCAPD2, CDH10, CPOX, TOMM20, SLC5A6, PRPF4, ZDHHC6, CYP2B6, COL1A2, MRPL16, PCBP1, CPS1

Decreased expression (248):
HSPA1A IFI27 CHIC2 EGR1 CRYAB KRT14 TM4SF1 FABP4 PEG10 CCN2 C1QA SERPINB2 CXCL13 GNG11 CDKN1A MMP1 HSPB1 PLK2 KRT7 ZNF91 JUNB CXCL10 IFIT3 C1QB S100P
AIM2 IFI6 IFI44L GPX3 BIK ISG15 TXLNA MT1E HSPB8 DUSP5 H2BC12 GADD45A PARP12 IFIT1 GPNMB APOD IL32 RHOB IRF9 RRAGD COG7 KYNU NUPR1 ALDH1A1 DYNLL1
KRT18 MIR22HG AZGP1 CCNA2 CFB AKR1C3 C1S TIPARP PERP HSPA6 MX1 TAX1BP3 RND3 KLF2 AKAP8 PPP1R15A RTN2 PHACTR2 FHL2 MVP TPSAB1 SLC38A1 RGS2 CLEC3B MT1X
INPP4B HMGCS1 CXCL11 SULT1C2 KRT16 PRSS23 DHRS2 NR4A1 KLHL24 PLVAP PDGFRA GATA6 HERC6 TYMP TIMP3 DCN ISG20 CXCL1 PIP AKAP9 CITED2 HMOX1 RSAD2 TNFSF10 IRF7
ECM1 TGFBI MXRA7 IL18 ISLR IL1B CCL19 SGK1 DDA1 SGCE AKAP12 LY96 IL6 RGS16 MAGEA3 CEL AKR1B10 SERPINB1 MFAP5 KRT23 TBC1D8 BTG2 RIN2 SMPDL3A AHR
PXDC1 STK26 FNDC3B SLC2A6 DAB2 ABHD4 SQSTM1 AKR1C2 MYC RNF19B TNS3 TPD52L1 TGM1 RELB TENT5A H1-2 PROCR GNA11 ZBED2 DRC9 MT1F RAB8A FOSB CILP TPM4
S100A11 MX2 ZKSCAN1 ARHGEF3 SOD2 PROM1 FGF13 RNASE1 PMP22 NPC1 ATF3 SNAI2 FIS1 MN1 SLC31A2 MT1G SLPI GLS IFI35 MBNL2 CKM CYB5R1 TAGLN JMJD6 GEM
ZC3H12A RFTN1 NNMT GALNT1 AK1 CD163 GPRC5B VWF POLDIP2 ATF7IP KLK5 NPIPB3 RRAGC MS4A4A SPARCL1 ADAMTS5 ITGAV S100A9 MTCL1 MLLT11 SERPINA5 FN1 AMOTL2 RC3H2 UBE2L6
TCF4 ZNF652 S100A14 STAB1 AMDHD2 RARRES2 VAMP8 TSPAN13 MITF RBM47 SAMD9 SFRP4 NR0B1 HTR2B PDLIM5 BSG SDCBP TNNC2 CTSH SIX1 GSN PMAIP1 COL15A1 AKR1C1 PTGER4
IL1RN SERPINE1 AGT VCAM1 PHLDA1 NDUFB7 INHBA OSR2 CD14 NPEPL1 PTER TIMM13 NRCAM KLF11 H2BC5 PALMD ADIRF ATG101 RTP4 OASL KRAS NOTCH2NLA GPRC5A

Gene list: ABCC8
ATP-binding cassette, sub-family C (CFTR/MRP), member 8. The protein encoded by this gene is a member of the superfamily of ATP-binding cassette (ABC) transporters. ABC proteins transport various molecules across extra- and intra-cellular membranes. ABC genes are divided into seven distinct subfamilies (ABC1, MDR/TAP, MRP, ALD, OABP, GCN20, White). This protein is a member of the MRP subfamily which is involved in multi-drug resistance. This protein functions as a modulator of ATP-sensitive potassium channels and insulin release. Mutations and deficiencies in this protein have been observed in patients with hyperinsulinemic hypoglycemia of infancy, an autosomal recessive disorder of unregulated and high insulin secretion. Mutations have also been associated with non-insulin-dependent diabetes mellitus type II, an autosomal dominant disease of defective insulin secretion. Alternatively spliced transcript variants have been found for this gene. [provided by RefSeq, Dec 2013] (NCBI Entrez Gene Database, 6833)
Link: https://ncbi.nlm.nih.gov/gene/6833
